Gene list: CPC018 MCF7 6H-nitrendipine-10.0
Species: Homo sapiens
Database: Enrichr library LINCS L1000 Chem Pert
Set type: genes differentially expressed after treatment with a drug or compound
Resource: https://clue.io/

Up-regulated or higher (52):
- ADCYAP1 (adenylate cyclase activating polypeptide 1)
- ADSL (adenylosuccinate lyase)
- AKR1C1 (aldo-keto reductase family 1 member C1)
- APOC4 (apolipoprotein C4)
- ARAP1 (ArfGAP with RhoGAP domain, ankyrin repeat and PH domain 1)
- ARAP2 (ArfGAP with RhoGAP domain, ankyrin repeat and PH domain 2)
- ARHGAP35 (Rho GTPase activating protein 35)
- ASGR2 (asialoglycoprotein receptor 2)
- ATP5PO (ATP synthase peripheral stalk subunit OSCP)
- BAIAP2 (BAR/IMD domain containing adaptor protein 2)
- BATF (basic leucine zipper ATF-like transcription factor)
- BCKDK (branched chain keto acid dehydrogenase kinase)
- BCL7A (BAF chromatin remodeling complex subunit BCL7A)
- BTBD8 (BTB domain containing 8)
- C6orf62 (chromosome 6 open reading frame 62)
- CATR1 (CATR tumorigenicity conversion 1)
- CDC40 (cell division cycle 40)
- CEBPE (CCAAT enhancer binding protein epsilon)
- CEP85 (centrosomal protein 85)
- CISH (cytokine inducible SH2 containing protein)
- CLCA1 (chloride channel accessory 1)
- CLDN7 (claudin 7)
- CRY2 (cryptochrome circadian regulator 2)
- DHRS9 (dehydrogenase/reductase 9)
- DISC1 (DISC1 scaffold protein)
- DPM2 (dolichyl-phosphate mannosyltransferase subunit 2, regulatory)
- DTL (denticleless E3 ubiquitin protein ligase adapter)
- EHD2 (EH domain containing 2)
- EPS15 (epidermal growth factor receptor pathway substrate 15)
- ERVMER34-1 (endogenous retrovirus group MER34 member 1, envelope)
- FOXJ3 (forkhead box J3)
- HEMK1 (HemK methyltransferase 1, mitochondrial release factors N(5)-glutamine)
- HMGN2 (high mobility group nucleosomal binding domain 2)
- INTS8 (integrator complex subunit 8)
- JPT2 (Jupiter microtubule associated homolog 2)
- KRT8P12 (keratin 8 pseudogene 12)
- LARS2 (leucyl-tRNA synthetase 2, mitochondrial)
- MAGEC3 (MAGE family member C3)
- MYBL2 (MYB proto-oncogene like 2)
- NOAZFP (nucleolar atypical zinc finger)
- NUFIP1 (nuclear FMR1 interacting protein 1)
- RAB11FIP2 (RAB11 family interacting protein 2)
- RNF24 (ring finger protein 24)
- RPAIN (RPA interacting protein)
- RXRB (retinoid X receptor beta)
- SASH3 (SAM and SH3 domain containing 3)
- SEC22B (SEC22 homolog B, vesicle trafficking protein)
- SH3BP5 (SH3 domain binding protein 5)
- TRPM3 (transient receptor potential cation channel subfamily M member 3)
- TSPAN3 (tetraspanin 3)
- ZNF287 (zinc finger protein 287)
- ZNF91 (zinc finger protein 91)

Down-regulated or lower (27):
PRDX6, HMOX1, MELK, ATP1B1, CASP1, MLLT11, ZXDC, CACNA1I, CD47, PRAMEF11, IL21R, MPZL1, CHAC1, CCR1, AOX1, MTCL1, TM4SF1, ASPN, PPBP, ABHD6, NQO2, YME1L1, PHKA1, GFUS, DDX28,
CCDC15, KLHL27
